Organism: Homo sapiens
Source: Harmonizome dataset Carcinogenome Chemical Perturbation Carcinogenicity Signatures
Set type: small molecule perturbation
Association: gene-small molecule perturbation associations by differential expression of gene following small molecule perturbation
Measurement: gene expression by L1000 assay

Increased expression (26):
- STIMATE (STIM activating enhancer)
- CXCL2 (C-X-C motif chemokine ligand 2)
- CHMP6 (charged multivesicular body protein 6)
- PNKP (polynucleotide kinase 3'-phosphatase)
- TXNL4B (thioredoxin like 4B)
- IDE (insulin degrading enzyme)
- SOCS2 (suppressor of cytokine signaling 2)
- PMM2 (phosphomannomutase 2)
- PRR15L (proline rich 15 like)
- CSK (C-terminal Src kinase)
- MAP7 (microtubule associated protein 7)
- IKBKE (inhibitor of nuclear factor kappa B kinase subunit epsilon)
- HLA-DMA (major histocompatibility complex, class II, DM alpha)
- CHAC1 (ChaC glutathione specific gamma-glutamylcyclotransferase 1)
- JADE2 (jade family PHD finger 2)
- SPTAN1 (spectrin alpha, non-erythrocytic 1)
- GNAI1 (G protein subunit alpha i1)
- NOSIP (nitric oxide synthase interacting protein)
- CCNF (cyclin F)
- SRC (SRC proto-oncogene, non-receptor tyrosine kinase)
- DIPK1A (divergent protein kinase domain 1A)
- MCM3 (minichromosome maintenance complex component 3)
- TRIM13 (tripartite motif containing 13)
- CHEK2 (checkpoint kinase 2)
- WASHC5 (WASH complex subunit 5)
- SRBD1 (S1 RNA binding domain 1)

Decreased expression (25):
- VDAC1 (voltage dependent anion channel 1)
- VAT1 (vesicle amine transport 1)
- GNAS (GNAS complex locus)
- DNM1L (dynamin 1L)
- DNAJA3 (DnaJ heat shock protein family (Hsp40) member A3)
- IARS2 (isoleucyl-tRNA synthetase 2, mitochondrial)
- TLR4 (toll like receptor 4)
- TLCD3A (TLC domain containing 3A)
- HMG20B (high mobility group 20B)
- PLEKHJ1 (pleckstrin homology domain containing J1)
- ERO1A (endoplasmic reticulum oxidoreductase 1 alpha)
- SLC35F2 (solute carrier family 35 member F2)
- FIS1 (fission, mitochondrial 1)
- SCAND1 (SCAN domain containing 1)
- OXA1L (OXA1L mitochondrial inner membrane insertase)
- PLA2G15 (phospholipase A2 group XV)
- PRPF4 (pre-mRNA splicing tri-snRNP complex factor PRPF4)
- ERBB2 (erb-b2 receptor tyrosine kinase 2)
- ID2 (inhibitor of DNA binding 2)
- DDOST (dolichyl-diphosphooligosaccharide--protein glycosyltransferase non-catalytic subunit)
- SPRR1B (small proline rich protein 1B)
- ZFP30 (ZFP30 zinc finger protein)
- GLTP (glycolipid transfer protein)
- ZNF274 (zinc finger protein 274)
- FASTKD5 (FASTK mitochondrial RNA regulator 5)

Gene list: CRCGN010_HEPG2_24H:B08
chlorpropamide 19.9 um perturbation at 24 h in HEPG2 (Carcinogenome)
